# Genes Down-Regulated In Expression In 9 Wk TIF-IA KO HD Mice GSE29647

Organism: Homo sapiens
Source: Enrichr library HDSigDB Human 2021
Set type: gene signatures collected for Huntington's disease research
Resource: https://www.hdinhd.org/

Genes (440):
TOMM70, SORT1, EP400, ZC3H11B, RBBP6, SUN1, PLEKHA5, MECP2, AP3M2, CLSTN3, SERPINB1, MYO9A, GGA2, VPS29, ADAM23, TMUB2, MAP3K12, HEXIM1, LARGE1, PIP4K2C, RYR1, TEF, MVD, CTDSPL, RRN3,
LANCL1, ZFR2, CBX6, SBNO1, HIP1, SYNGR1, RAB15, SLC25A29, FAM131A, KMT2E, CDH9, ACTR10, NAPA, EWSR1, AKT2, MME, DNAJC13, PLEKHA6, CHKA, RFX5, RHBDL3, RABEP1, SLC12A6, MAD1L1, ABCA3,
CHST15, ARHGAP6, KCND2, RTL8A, CD47, TMEM185A, CTSB, RAB3B, SLC25A5, OAZ2, TUG1, BIRC8, RAP2B, USP48, NCAM2, TVP23A, AGRN, MAPRE1, TMED1, RAI1, ERC1, NDUFA10, KMT2A, ADORA1, SPON1,
GHITM, TM9SF2, MANSC1, PTPRJ, SCRN3, EIF4E3, GRIA1, BCL2L1, NETO1, TRAK1, GPR83, ASB6, LMO2, SLC25A22, GLG1, ZNF436, KAT2A, FBXL20, S100PBP, CADM1, MAPKAP1, PPP1R2B, CREBRF, G6PD, SPTBN2,
TMEM132A, SLC41A1, RNF146, USP20, SYT11, OTULINL, TOLLIP, RTL8B, RNF111, SLC25A33, SESN1, OSBP, GMCL1, TNRC6C, VPS26B, GABARAPL3, REM2, MXD4, SND1, EHBP1L1, CYB5R4, GPX6, ABL1, CDADC1, HLCS,
RASL11B, MEF2D, AMBRA1, NLGN2, IFT140, ZNF318, RERG, MUSK, ZC3H11A, SUN2, BOD1L1, KCNIP2, XIAP, MAN1A2, TGS1, PDE7A, TNFRSF21, SLC38A10, PACS1, ARHGEF3, CAPN15, MRTFA, MBTPS1, BCL11A, ATF6,
SIRPA, RBM28, PARD3, GPSM1, ITM2C, ADCY3, PLCL2, ERF, NDRG4, RETREG2, RPL22L1, ATP6V1E1, KRT10, ERG28, MYO5A, OSBPL2, CLPTM1, MCM3AP, ABCB9, HIGD2B, ARMCX2, UBE2G2, GPD1, YPEL5, GSPT2,
LYST, NAV2, TNRC6A, ISYNA1, CAMKK1, LIMCH1, TBC1D8, EML6, MYL6, GPHRA, CRY2, MLX, AHCY, GDPD5, EPHX1, CDC42EP3, HERC1, NAP1L1, PFKL, ERICH3, ACVR1B, CBR3, ANXA7, TDRP, CAMKK2,
SDC3, NUDT16L1, SIAE, RARB, RGS4, APBB3, COL6A1, CDK7, CDIP1, DIP2B, ACE, PTPRVP, GPI, SCAMP1, MDH1, GALNT2, MEST, BRINP1, ERC2, ANKRD46, DUT, EPDR1, NISCH, ZYG11B, GMCL2,
NFS1, C8orf44-SGK3, ARMCX5, MAPRE3, EEPD1, CNOT6, HDLBP, EPHA7, RNF44, ATXN7L3B, DHRS3, SLC9A1, MEIS2, NDFIP2, NORAD, HDAC6, WBP1L, CYRIB, LGI1, DOLK, ATP13A2, INTS6, SCN3B, GMPR, GPATCH8,
FECH, SCG5, TRIM11, PTPN9, SLC4A4, ARPP19, WNT2, GON4L, GBA2, SSBP2, GPR155, GABARAPL1, UBE4B, TMEM35A, SMG5, CCDC28A, NRDE2, SYNE1, PDE4DIP, PCSK7, GRIK5, SPINT1, AMZ2, GCNT2, PCDHB16,
MKNK2, MAP2K4, UHMK1, ARF3, CDC50A, UCHL1, TDRD7, AZI2, SRRT, SRR, TRAPPC12, PPP1R2, MSL1, ADAM17, ST8SIA3, ELAPOR1, SYNPO, PRDX2, RYR2, MLLT11, MYL12B, ELMO2, SC5D, HLF, ADD1,
BCAS3, MBP, CDC42SE2, ANXA6, IL34, HIGD2A, CCAR2, PIK3R4, CANX, SIRPB1, DESI2, RERE, FOXO3, APEX1, CNNM2, CCM2, SMPD3, CCNG2, LRRK2, IL17RC, LPIN2, CHST1, DCP1A, KDM1A, ERLEC1,
FXYD2, GPHRB, FHIT, PNPO, SGK3, DDIT4L, PER3, COX7C, ATP6V0D1, G3BP2, RAB40C, MPHOSPH9, ADAM11, MYT1L, PPP1R2P1, KLHL22, SFXN1, SIRPG, EVPL, PCDHB4, CELF1, CMYA5, SFXN3, KIF17, PCYOX1,
PRKACB, CYB561, SYVN1, DNAJB4, GTPBP2, ABCC5, CCSAP, SEC24B, SFXN4, OGT, MYL12A, PSEN1, PLCB1, CDHR1, ULK2, PGAM2, CAMK1D, SLC35B4, CCND2, MYO18A, ADCY9, CALR, DPYSL4, SCAP, NDUFS4,
PLD3, PPFIA4, RYR3, DOC2B, RAB11B, STAT3, NMT1, SEC14L1, FOXO1, WFS1, SYN1, MAPK1, DHX57, RUSC1, ANKRD17, YY1AP1, ATP2A2, RNF112, PTBP3, WDR33, SEC16A, SLC25A11, WNT5B, GUCY1A1, USP2,
SON, CRIP2, RRN3P2, RPS6KA2, SNCA, NPRL2, RTL8C, ACTN2, ZNF239, TUBA4A, ADAM9, NIP7, CD163, LRRC61, PNPLA6, FSTL1, NDST1, KIFAP3, PI4KA, HMBS, RHOBTB2, TFB1M, MED1, CLASP1, MLEC,
DCLK1, TRAM1L1, GRM8, MTPN, ABI3BP, CHGB, MAGEE1, ARHGEF12, GOT1, LMF1, SLC44A1, CLOCK, OTUD5, ACTN1, ZMYND8

Study: GSE29647
